Organism: Mus musculus (genes given as human orthologs)
Source: ChEA3 benchmark signatures
Content: genes that go down after a single transcription factor is knocked out, knocked down or overexpressed (GEO study)

Genes (273):
BEX1, TGDS, HOXB13, CRY1, HMGB3, SGK1, INA, ARL1, CD99, TBK1, LDB1, CGREF1, ESYT1, MRPL18, SDHD, RPL39L, MCRIP2, NUP153, BTG1, TOPBP1, MSL2, LRRC58, INTS6L, PHF8, TDP1,
ZHX1, DENND4C, S100A4, PENK, SH3BP4, INTS14, RNF8, FBXO11, ISYNA1, MEF2C, AZIN1, MED23, RABAC1, PRDM4, SAXO6, PSPH, RAB9A, MPC1, GGACT, RASA4, ANTXR2, XPOT, MAP7D1, UGDH, SPRYD7,
ACOT9, MAGOHB, SAMD8, DLX6, PROS1, SMAP2, AIFM1, ACKR3, PDCD7, ZZZ3, TWF2, RARB, ZFYVE16, MIS12, TBPL1, OXNAD1, RRAGA, TMEM223, DLD, VBP1, PINK1, RNF128, SAT1, ETFDH, SMAD6,
ARL6, IARS2, UBE2C, CENPE, NUP37, SYTL2, CRIP2, NOA1, TPGS2, ASB4, TIAM2, RBMX2, ACADM, POLR3A, ATP5F1B, PPIL4, ANLN, SLC35F5, RRS1, IRX5, LBR, FYN, KCTD9, SLC33A1, HMGN5,
IRS1, H2BC4, SLC29A1, EIF4A2, LRPPRC, USP20, SIAH2, IDI1, NUDT3, PTN, OSTF1, CDK8, SMC1A, PHEX, ITM2A, FOXC1, PDE12, BCAP29, CSRP2, FOXF2, PEG3, MRPS16, SCOC, ABHD17A, USP25,
JUN, EMILIN1, MID1IP1, ANK1, CHM, SLAIN2, PLGRKT, TCEAL8, SLC6A15, LSM2, APLN, HAUS6, PKD2, TPGS1, HDAC2, MYO1D, TASOR2, ZIC1, TRAPPC2, PDE6D, RPL15, S100A3, SCARA3, OSR1, BMI1,
TFAM, NGLY1, MAT2B, AR, MSL3, NIBAN1, LGALSL, PAIP1, NME7, RMND5A, MRPL54, MSH6, CENPQ, WASF1, PTPMT1, ZMYM1, PDK4, SIRAL2, EDN1, POLR1H, DLX5, HNRNPH2, RSBN1, RB1, TSR2,
CLPX, CETN2, BGN, PRKCD, ARL6IP1, NLN, TCEAL9, INAFM2, EIF1AX, KIF20A, KHDRBS3, NRBF2, CITED2, TM9SF2, LTBP1, CISD1, RNF103, CCND3, EIF1B, PSIP1, KDM6A, UBE2E2, TAB3, GPN2, PTPN9,
GPRASP1, SOWAHC, RXYLT1, NAA10, UBN1, HCCS, WNT4, CDKL2, FAIM, SNHG8, MAL, ANKRD13A, UBE2A, CNOT6L, MTAP, MINDY1, SLC71A2, VAMP7, ATP6V1H, SIRT1, B3GALNT2, GHITM, VDAC2, ST3GAL6, HPGD,
CDK2, BEX3, TMEM39A, CDK4, TRAPPC10, DPYSL3, POLR3G, PSMB2, CCNE2, METTL3, MTRR, KRT10, CDK1, SAP30, ABHD6, KAT6B, RABGGTB, KLHL42, PBRM1, HSPA1B, DHX16, MBD3, TGFBI, CCNB2, STK39,
GRB10, TTC4, XIST, MBOAT7, SNHG6, TESK2, CD34, REPS1, SLC41A1, RNPC3, IMPACT, IARS1, RBBP9, FLNB, MAGEE1, AURKB, LACTB, L3HYPDH, CRLF3, RO60, APOOL, SRSF10, SPIN4

Experiment: SOX2 KD MOUSE GSE64965 CREEDSID GENE 2616 DOWN
